# Sheep produced goats edited cas, PMC6735269 (Table3)

Organism: Homo sapiens
Source: Enrichr library Table Mining of CRISPR Studies
Set type: hits from tables of published CRISPR screens

Genes (10):
- MSTN (myostatin)
- EDAR (ectodysplasin A receptor)
- FGF5 (fibroblast growth factor 5)
- AANAT (aralkylamine N-acetyltransferase)
- GDF9 (growth differentiation factor 9)
- ASIP (agouti signaling protein)
- ALPL (alkaline phosphatase, biomineralization associated)
- BMPR1B (bone morphogenetic protein receptor type 1B)
- CFTR (CF transmembrane conductance regulator)
- SOCS2 (suppressor of cytokine signaling 2)

Study: PMC6735269
